# Fedratinib (hydrochloride hydrate)_NCI-H23

Organism: Homo sapiens
Source: Harmonizome dataset Tahoe Therapeutics Tahoe 100M Perturbation Atlas
Set type: drug perturbation
Association: gene-drug perturbation associations by differential expression of gene following drug perturbation
Measurement: gene expression by RNA-seq

Fedratinib (hydrochloride hydrate) perturbation in NCI-H23 cell line (Tahoe Therapeutics)

Increased expression (100):
TXNRD1, HSP90AB1, PABPC1, TFPI2, EEF2, CSDE1, KPNA4, SLC2A3, YBX3, OGA, NPM1, TPM3, AKAP12, XPO1, RTN4, KDM2A, MARCHF4, EEF1A1, KTN1, ACTG1, ERRFI1, TRIO, NFAT5, BNIP3L, HNRNPA1,
ACTR2, NCAPD2, ENO1, PCBP2, PGK1, YWHAZ, ADAR, TPI1, PHIP, JMJD1C, CCNL1, ASH1L, COPA, CLTC, HSPD1, IPO7, NIPBL, WNK1, BZW1, POLR2A, KDM3A, UBE2D3, EIF4B, IGF2BP3, TM4SF1,
GPHN, ANO6, DYNC1H1, ATXN2, KIF5B, GRAMD1B, VMP1, PPP2R5E, ADAM17, SNRNP200, PTPN11, NCKAP1, CTTNBP2NL, TRIP12, YES1, HSPA9, PPME1, SINHCAF, CSNK1A1, MKLN1, PRKDC, MATR3, DDX5, SET, UBR5,
CRIM1, RAB10, ARID2, ZNF638, SYNCRIP, RRM2, PPP2R2A, ITGB1, CAPZA1, RLF, PHLDA1, RB1CC1, HSP90B1, GOLGA4, DNAJC5, WDR45B, KHDC4, ZNF292, KPNB1, CTNNA1, SRGAP1, CALM2, CEP192, TAX1BP1, KMT2C

Decreased expression (100):
- TMSB10 (thymosin beta 10)
- ITPR2 (inositol 1,4,5-trisphosphate receptor type 2)
- THSD4 (thrombospondin type 1 domain containing 4)
- PTMA (prothymosin alpha)
- MTHFD1L (methylenetetrahydrofolate dehydrogenase (NADP+ dependent) 1 like)
- SHANK2 (SH3 and multiple ankyrin repeat domains 2)
- RPL35A (ribosomal protein L35a)
- HLA-B (major histocompatibility complex, class I, B)
- HMGA2 (high mobility group AT-hook 2)
- AFF3 (ALF transcription elongation factor 3)
- PDE10A (phosphodiesterase 10A)
- RYR3 (ryanodine receptor 3)
- PRH1 (proline rich protein HaeIII subfamily 1)
- HSPA5 (heat shock protein family A (Hsp70) member 5)
- RPS29 (ribosomal protein S29)
- RIMS2 (regulating synaptic membrane exocytosis 2)
- IFI6 (interferon alpha inducible protein 6)
- NCOA7 (nuclear receptor coactivator 7)
- RPS8 (ribosomal protein S8)
- RPL34 (ribosomal protein L34)
- FNDC3B (fibronectin type III domain containing 3B)
- ATXN1 (ataxin 1)
- AEBP2 (AE binding protein 2)
- TPT1 (tumor protein, translationally-controlled 1)
- TANC2 (tetratricopeptide repeat, ankyrin repeat and coiled-coil containing 2)
- RPS19 (ribosomal protein S19)
- RPL36 (ribosomal protein L36)
- KCNMA1 (potassium calcium-activated channel subfamily M alpha 1)
- VIM (vimentin)
- WNT2B (Wnt family member 2B)
- OSMR (oncostatin M receptor)
- S100A10 (S100 calcium binding protein A10)
- YWHAB (tyrosine 3-monooxygenase/tryptophan 5-monooxygenase activation protein beta)
- CUX1 (cut like homeobox 1)
- RPL38 (ribosomal protein L38)
- RPLP1 (ribosomal protein lateral stalk subunit P1)
- PARP14 (poly(ADP-ribose) polymerase family member 14)
- RPL37A (ribosomal protein L37a)
- ADARB2 (adenosine deaminase RNA specific B2 (inactive))
- RPL31 (ribosomal protein L31)
- HELZ2 (helicase with zinc finger 2)
- GBE1 (1,4-alpha-glucan branching enzyme 1)
- EPAS1 (endothelial PAS domain protein 1)
- CALR (calreticulin)
- IER3 (immediate early response 3)
- WWOX (WW domain containing oxidoreductase)
- NEK10 (NIMA related kinase 10)
- MARCKS (myristoylated alanine rich protein kinase C substrate)
- SCD (stearoyl-CoA desaturase)
- INTS6 (integrator complex subunit 6)
- GAPDH (glyceraldehyde-3-phosphate dehydrogenase)
- PDLIM5 (PDZ and LIM domain 5)
- RPS27 (ribosomal protein S27)
- RPS3 (ribosomal protein S3)
- NHS (NHS actin remodeling regulator)
- RPS24 (ribosomal protein S24)
- RPLP2 (ribosomal protein lateral stalk subunit P2)
- LOXL2 (lysyl oxidase like 2)
- LRRC23 (leucine rich repeat containing 23)
- RPS15 (ribosomal protein S15)
- RPS17 (ribosomal protein S17)
- CSGALNACT1 (chondroitin sulfate N-acetylgalactosaminyltransferase 1)
- MSRB3 (methionine sulfoxide reductase B3)
- RPS10 (ribosomal protein S10)
- PRKCE (protein kinase C epsilon)
- RPS13 (ribosomal protein S13)
- TRMT11 (tRNA methyltransferase 11)
- FHIT (fragile histidine triad diadenosine triphosphatase)
- DNAJA1 (DnaJ heat shock protein family (Hsp40) member A1)
- PMEPA1 (prostate transmembrane protein, androgen induced 1)
- NLGN1 (neuroligin 1)
- RPS21 (ribosomal protein S21)
- TRIM59 (tripartite motif containing 59)
- VTI1A (vesicle transport through interaction with t-SNAREs 1A)
- MAGT1 (magnesium transporter 1)
- CACNA2D1 (calcium voltage-gated channel auxiliary subunit alpha2delta 1)
- ANKS1B (ankyrin repeat and sterile alpha motif domain containing 1B)
- TPM1 (tropomyosin 1)
- STYK1 (STY kinase 1)
- IFIH1 (interferon induced with helicase C domain 1)
- EEF1D (eukaryotic translation elongation factor 1 delta)
- FARS2 (phenylalanyl-tRNA synthetase 2, mitochondrial)
- DNAH14 (dynein axonemal heavy chain 14)
- PTPRN2 (protein tyrosine phosphatase receptor type N2)
- RPS25 (ribosomal protein S25)
- RSU1 (Ras suppressor protein 1)
- PHLDB2 (pleckstrin homology like domain family B member 2)
- DOCK1 (dedicator of cytokinesis 1)
- TPM2 (tropomyosin 2)
- PITPNC1 (phosphatidylinositol transfer protein cytoplasmic 1)
- RPS27A (ribosomal protein S27a)
- RPL28 (ribosomal protein L28)
- PCNX4 (pecanex 4)
- RPL9 (ribosomal protein L9)
- RPS14 (ribosomal protein S14)
- GPC6 (glypican 6)
- EGFR (epidermal growth factor receptor)
- PDE4D (phosphodiesterase 4D)
- PRELID2 (PRELI domain containing 2)
- SCFD2 (sec1 family domain containing 2)
